# BRD-K99545815_PF-562271_SKBR3_24_h_3.33_um

Organism: Homo sapiens
Source: Harmonizome dataset LINCS L1000 CMAP Signatures of Differentially Expressed Genes for Small Molecules
Set type: small molecule perturbation
Association: gene-small molecule associations by differential expression of gene following small molecule perturbation
Measurement: gene expression by L1000 assay

Increased expression (59):
- 1060P11.3
- ACKR3 (atypical chemokine receptor 3)
- APOA1 (apolipoprotein A1)
- ASCL1 (achaete-scute family bHLH transcription factor 1)
- ATP1B1 (ATPase Na+/K+ transporting subunit beta 1)
- BGN (biglycan)
- CD59 (CD59 molecule (CD59 blood group))
- CTTN (cortactin)
- CXCL8 (C-X-C motif chemokine ligand 8)
- DCN (decorin)
- DDX39A (DExD-box helicase 39A)
- EEF1A2 (eukaryotic translation elongation factor 1 alpha 2)
- EGFL6 (EGF like domain multiple 6)
- EIF4G1 (eukaryotic translation initiation factor 4 gamma 1)
- EPHA3 (EPH receptor A3)
- FLRT3 (fibronectin leucine rich transmembrane protein 3)
- FOS (Fos proto-oncogene, AP-1 transcription factor subunit)
- GAB2 (GRB2 associated binding protein 2)
- GM2A (ganglioside GM2 activator)
- H2BC12 (H2B clustered histone 12)
- HSPB8 (heat shock protein family B (small) member 8)
- IFI27 (interferon alpha inducible protein 27)
- KDM5B (lysine demethylase 5B)
- KNG1 (kininogen 1)
- L1CAM (L1 cell adhesion molecule)
- LGALS3BP (galectin 3 binding protein)
- LTB (lymphotoxin beta)
- LUM (lumican)
- LYN (LYN proto-oncogene, Src family tyrosine kinase)
- LYZ (lysozyme)
- MAMLD1 (mastermind like domain containing 1)
- MAP4K4 (mitogen-activated protein kinase kinase kinase kinase 4)
- MFAP4 (microfibril associated protein 4)
- NDRG1 (N-myc downstream regulated 1)
- NR2F2 (nuclear receptor subfamily 2 group F member 2)
- OLFM1 (olfactomedin 1)
- PCOLCE (procollagen C-endopeptidase enhancer)
- PRAME (PRAME nuclear receptor transcriptional regulator)
- PTN (pleiotrophin)
- ROBO1 (roundabout guidance receptor 1)
- RPS11 (ribosomal protein S11)
- SDC4 (syndecan 4)
- SELENOP (selenoprotein P)
- SERPINA3 (serpin family A member 3)
- SMAD1 (SMAD family member 1)
- SPRR1A (small proline rich protein 1A)
- SRSF5 (serine and arginine rich splicing factor 5)
- STK17A (serine/threonine kinase 17a)
- TACSTD2 (tumor associated calcium signal transducer 2)
- TBX2 (T-box transcription factor 2)
- TCEA2 (transcription elongation factor A2)
- TFPI (tissue factor pathway inhibitor)
- TMEM176B (transmembrane protein 176B)
- TMEM45A (transmembrane protein 45A)
- TMT1A (thiol methyltransferase 1A)
- TNC (tenascin C)
- TUBB2A (tubulin beta 2A class IIa)
- VIM (vimentin)
- WFDC1 (WAP four-disulfide core domain 1)

Decreased expression (50):
RAB21, CAPNS1, ADIRF, AK5, TSPO, TPBG, KANK1, UCHL1, FXYD5, TMEM147, LOX, MEGF9, PSENEN, FEZ2, CD69, BHLHE41, AKR1C3, TGFBI, PGRMC2, SLC16A3, KCNMA1, ACP6, MUC4, LY75, ID1,
SATB1, PLAGL1, SUCLG2, CCN2, COA3, SFRP1, ALDH3A2, RRAGA, CXCL11, SMC1A, CRELD2, EIF1, CLEC11A, PTP4A1, NIPSNAP1, POLR2I, PTCH1, SLC35A3, SPRY1, GABBR2, DHRS3, S100P, SFRP4, NQO1, CELF2
